Transcriptomic Lsd1-Utx Inhibitor Mcf7 GSE130067 1
Homo sapiens, Enrichr library RNAseq Automatic GEO Signatures Human

Study: GSE130067
Set type: genes differentially expressed between conditions of a GEO RNA-seq study

Up-regulated or higher (250):
ABHD4, ACTG1, ADGRF4, AEN, AGO4, AGPAT5, AK4, ALDOA, ALDOC, ALKBH5, ANXA6, APOL2, ARLN, ATF3, BBC3, BHLHE40, BNIP3, BNIP3L, BRK1, BSDC1, CAMLG, CANX, CEP170, CEP250, CHD2,
CIART, CLDND1, CLN8, CREBRF, CRYBG3, DCTN4, DDIT4, DHCR7, DHX32, DHX40, DIPK2A, DSP, DUSP1, DYNC1H1, EEF1A1, EEF1A2, EEF2, EFNA1, EGLN1, EIF4B, ENO1, ENO2, EPPK1, ERO1A, FAM110C,
FAM162A, FAM53C, FEM1C, FER1L4, FLCN, FLNA, FLVCR2, FNIP1, FSCN1, FTH1, FTL, FXR2, FZD7, GADD45A, GAPDH, GCLC, GDF15, GNA13, GNE, GNPDA1, GPI, GPR146, GTF2IRD2B, HEATR6, HELZ2,
HILPDA, HK2, HLA-A, HLA-C, HMOX1, HSP90AB1, HSPA1A, HSPA1B, IDI1, IDS, IER5, IKBIP, INSIG1, IRF1, IRF6, JMJD6, JUN, JUND, KDM2A, KDM3A, KDM5B, KLF11, KLF6, KLHL21, KMT2A,
KRT19, KRT80, LDHA, LDLR, LGALS8, LITAF, LPIN1, LPIN3, LRRC58, MAFG, MATR3, MIDEAS, MIF, MPZL2, MSANTD3, MSMO1, MT1X, MT2A, MTFP1, MYO1B, N4BP3, NAMPT, NAP1L1, NARF, NDRG1,
NECTIN4, NFKBIA, NOTCH3, OGFR, OSER1, OVOL1, P4HA1, P4HA2, PARP14, PDK1, PELO, PFKFB3, PFKFB4, PFKP, PGAM1, PGK1, PGM2L1, PHLDA3, PKM, PLOD2, PNRC1, POFUT4, PPFIA4, PPM1D, PPP1R15A,
PPP1R3B, PSAP, PSMA1, PSMC6, PSPC1, QSOX1, RAB32, RBM14, RDH11, RELT, RHOV, RIMKLA, RIT1, RLF, RND3, RNF114, RNF149, RNF19A, RPL10, RPL11, RPL12, RPL13, RPL13A, RPL18A, RPL21,
RPL37A, RPL4, RPL6, RPL7A, RPLP0, RPS12, RPS19, RPS2, RPS5, RPS6, RPS9, RPSA, RRAGD, RTN4, SACK1A, SACK1G, SACS, SAV1, SCD, SERTAD1, SETD7, SFPQ, SFXN3, SLC25A25, SLC2A1,
SLC35E1, SLC3A2, SLC5A3, SMG1, SPRING1, SPTAN1, SQSTM1, SRXN1, STBD1, STC1, STOM, STX3, TBK1, TCAF2, TFRC, TKT, TMPRSS13, TMSB10, TNFAIP3, TNFRSF10B, TNIP1, TOR1AIP1, TPI1, TRIB1, TRIM16,
TRIM16L, TUBB3, TUFT1, TXNIP, TXNRD1, UBC, UNK, UNKL, VDAC1, VEGFA, VKORC1, WDR45B, YBX1, YEATS2, ZBTB10, ZBTB21, ZC3H12A, ZFAND5, ZFR, ZNF160, ZNF292, ZNF395, ZNF654, ZNF84, ZNFX1

Down-regulated or lower (250):
H2AC20, MYO5B, SFXN2, H3C12, H4C1, H2BC7, H4C4, ID1, SLC39A6, NANS, PIK3R3, SACK1B, HMCN1, ABAT, PGR, JARID2, ABCA12, CERS6, SYNE2, SPOP, UBE2H, ERGIC1, IRS1, B3GALNT1, NCOA3,
HMMR, VOPP1, ZNRF1, GATA3, CCNB1, GFRA1, TBC1D5, H4C5, CTBP2, NMD3, JAK1, CALCR, LRBA, BBX, AMMECR1, RAB10, PHACTR2, GRHL2, PTPRK, NR2F2, PRSS23, H3C15, INPP4B, ABHD2, H4C11,
H2AC11, H2BC12L, NT5C2, ISOC1, RBM47, ADCY1, NRCAM, CCND1, CLIC4, ZMYND11, H2BC18, H2BC11, ERLIN2, ADK, SAE1, SLC9A7, ZNF148, TOP2A, PKP4, RERG, DIP2B, H2AC14, MED13L, H2BC17, DKK1,
MAN1A1, H3C6, NECAB1, AAGAB, H1-0, PCDH10, CD9, MNAT1, H2BC10, PRORP, RALGPS2, SLC44A1, HIF1A, PREX1, ATRX, ANP32A, STK24, H1-5, H2AC8, TRIO, USP32, SMIM14, SHH, SYTL2, SPIRE1,
H4C8, H3C3, LARP4B, SLC16A7, H2BC9, IGFBP5, MGP, CYP1B1, ADGRG6, RP1-34B20.21, UBE2E1, H4C6, TBL1XR1, ANO6, NRIP1, ITPK1, H2BC4, H4C16, CHD4, H2AC17, H1-3, EML4, BCAS3, H2AJ, RHOBTB3,
ESR1, DSCAM, PARD3, ERBB4, PSD3, AVL9, PIP4K2A, PLK2, THSD4, GALNT4, LMBR1, CA2, UTRN, H2AC16, ERBIN, YWHAQ, HIBADH, C6orf141, STC2, ENPP1, H4C14, FLNB, MPP7, H2BC13, DCPH1,
FUT8, GPD1L, H2AC12, FREM2, DEPTOR, CENPE, ELAPOR1, TRIQK, RAMP3, PPP1R12A, H1-4, ALCAM, C1orf21, SYTL5, CCDC170, SYNJ2BP, ELOVL2, TPD52L1, GALNT7, SPATS2L, PIK3R1, PRLR, H3C1, TBL1X, MYB,
MREG, CDH1, H3C7, SKA2, SEMA3C, NHERF1, H2AC6, PKIB, H2AC21, GREB1, TBC1D9, AGR2, UACA, BASP1, H2BC6, SOCS2, WWC1, DNAJC1, CHCHD3, AGR3, H3C10, H2BC5, H2AC13, GOLPH3, ESYT2,
NEBL, OSBPL8, UGDH, PHLDA1, H3C13, FAF1, H3C8, MBNL1, H4C3, ID2, H2AC19, APP, PPP2R5C, EVL, RTF2, NUCKS1, THBS1, SVIL, TMEM64, NCOA2, H4C2, EXOC4, SEPTIN9, STRBP, TMEM26,
H2AC4, MAPKAP1, H2BC8, KIF21A, PPP6R3, H3C2, H1-2, PPM1H, SPTSSB, SYTL4, KYNU, CTNNA1, TMEM164, STAG1, EMP2, PDCD6, SLC7A2, EHMT1, NCAM2, XBP1, H3C14, TMEM150C, SULF2, AREG, MEIS1
